# CPC001 VCAP 6H-cyclosporine-10.0

Organism: Homo sapiens
Source: Enrichr library LINCS L1000 Chem Pert
Set type: genes differentially expressed after treatment with a drug or compound
Resource: https://clue.io/

Up-regulated or higher (78):
ABCC6, ACO2, ADCY2, ADH5, AK2, AKAP13, AKT1, APIP, ARHGEF16, ASRGL1, ATP2B1, C11orf71, C5, CALM1, CBLL1, CCL25, CCND2, CDC14A, CDHR1, CDKN2D, CEP72, CLN5, COL8A2, COPZ2, COX7A2,
CTBP2, DBP, DCAF10, DCAF11, DNAJC6, DSG2, EDA2R, EI24, EPM2A, ERLIN1, FBXL12, FZD1, GRID2, HNRNPA3, ID4, IL6ST, JUN, KAT6A, KAT8, KCNQ1, KIF18A, MNAT1, MVB12B, NAXD, NPEPL1,
NPHP4, NQO2, ODR4, OLFML2B, PLSCR2, PLXNA1, PPARG, PPFIBP2, PPIA, PRCP, PRKAG2, PTGDR, RBM15B, RNASEH2A, RPA1, RPL18, RREB1, SASH3, SLC27A3, SLC29A1, SOX11, SPINK2, ST8SIA3, STX1A, STXBP2,
TAF4, TRIM13, ZNF33B

Down-regulated or lower (36):
- EXOC6B (exocyst complex component 6B)
- TPD52L2 (TPD52 like 2)
- ZNF586 (zinc finger protein 586)
- LYRM1 (LYR motif containing 1)
- HLA-DMA (major histocompatibility complex, class II, DM alpha)
- DENR (density regulated re-initiation and release factor)
- FUT6 (fucosyltransferase 6)
- CCHCR1 (coiled-coil alpha-helical rod protein 1)
- MAPKAPK2 (MAPK activated protein kinase 2)
- ACOX1 (acyl-CoA oxidase 1)
- CAPNS1 (calpain small subunit 1)
- PIK3R3 (phosphoinositide-3-kinase regulatory subunit 3)
- HRH4 (histamine receptor H4)
- CCND3 (cyclin D3)
- COPB2 (coat protein complex I subunit beta 2)
- ADGRE3 (adhesion G protein-coupled receptor E3)
- ARL1 (ARF like GTPase 1)
- CD84 (CD84 molecule)
- ADD3 (adducin 3)
- ADRB2 (adrenoceptor beta 2)
- ACRV1 (acrosomal vesicle protein 1)
- PLEKHM1 (pleckstrin homology and RUN domain containing M1)
- CDK16 (cyclin dependent kinase 16)
- PTPRF (protein tyrosine phosphatase receptor type F)
- JMJD6 (jumonji domain containing 6, arginine demethylase and lysine hydroxylase)
- CCDC85C (coiled-coil domain containing 85C)
- APOE (apolipoprotein E)
- GRIN1 (glutamate ionotropic receptor NMDA type subunit 1)
- RAI14 (retinoic acid induced 14)
- IGHM (immunoglobulin heavy constant mu)
- CASP3 (caspase 3)
- EED (embryonic ectoderm development)
- OGFOD2 (2-oxoglutarate and iron dependent oxygenase domain containing 2)
- CNOT4 (CCR4-NOT transcription complex subunit 4)
- CHMP6 (charged multivesicular body protein 6)
- GADD45A (growth arrest and DNA damage inducible alpha)
